Organism: Homo sapiens
Source: Enrichr library LINCS L1000 Chem Pert
Set type: genes differentially expressed after treatment with a drug or compound
Resource: https://clue.io/

Up-regulated or higher (59):
- ATF4 (activating transcription factor 4)
- PCK2 (phosphoenolpyruvate carboxykinase 2, mitochondrial)
- CFDP1 (chromatin remodeling protein CFDP1)
- RARRES1 (retinoic acid receptor responder 1)
- MARS1 (methionyl-tRNA synthetase 1)
- ASS1 (argininosuccinate synthase 1)
- CARS1 (cysteinyl-tRNA synthetase 1)
- ASAP2 (ArfGAP with SH3 domain, ankyrin repeat and PH domain 2)
- CEBPG (CCAAT enhancer binding protein gamma)
- WARS1 (tryptophanyl-tRNA synthetase 1)
- FRZB (frizzled related protein)
- PMAIP1 (phorbol-12-myristate-13-acetate-induced protein 1)
- LXN (latexin)
- TARS1 (threonyl-tRNA synthetase 1)
- DDIT4 (DNA damage inducible transcript 4)
- ARHGEF2 (Rho/Rac guanine nucleotide exchange factor 2)
- MTHFD2 (methylenetetrahydrofolate dehydrogenase (NADP+ dependent) 2, methenyltetrahydrofolate cyclohydrolase)
- GARS1 (glycyl-tRNA synthetase 1)
- CBS (cystathionine beta-synthase)
- DDIT3 (DNA damage inducible transcript 3)
- XPOT (exportin for tRNA)
- SLC1A4 (solute carrier family 1 member 4)
- CCDC92 (coiled-coil domain containing 92)
- AARS1 (alanyl-tRNA synthetase 1)
- EIF4EBP1 (eukaryotic translation initiation factor 4E binding protein 1)
- GDF15 (growth differentiation factor 15)
- NEBL (nebulette)
- FKBP1B (FKBP prolyl isomerase 1B)
- MICALL1 (MICAL like 1)
- TRIB2 (tribbles pseudokinase 2)
- XBP1 (X-box binding protein 1)
- DYRK3 (dual specificity tyrosine phosphorylation regulated kinase 3)
- SLC3A2 (solute carrier family 3 member 2)
- TCEA1 (transcription elongation factor A1)
- ATF3 (activating transcription factor 3)
- EPAS1 (endothelial PAS domain protein 1)
- TRIB3 (tribbles pseudokinase 3)
- SH3YL1 (SH3 and SYLF domain containing 1)
- SHMT2 (serine hydroxymethyltransferase 2)
- MFAP5 (microfibril associated protein 5)
- ASNS (asparagine synthetase (glutamine-hydrolyzing))
- ASAH1 (N-acylsphingosine amidohydrolase 1)
- SLC7A1 (solute carrier family 7 member 1)
- GNAI1 (G protein subunit alpha i1)
- YARS1 (tyrosyl-tRNA synthetase 1)
- SLC7A11 (solute carrier family 7 member 11)
- H2AC6 (H2A clustered histone 6)
- SOCS2 (suppressor of cytokine signaling 2)
- HMOX1 (heme oxygenase 1)
- CHAC1 (ChaC glutathione specific gamma-glutamylcyclotransferase 1)
- NARS1 (asparaginyl-tRNA synthetase 1)
- LIMCH1 (LIM and calponin homology domains 1)
- CYP4B1 (cytochrome P450 family 4 subfamily B member 1)
- TSC22D3 (TSC22 domain family member 3)
- SELENOP (selenoprotein P)
- BEX1 (brain expressed X-linked 1)
- SLC38A1 (solute carrier family 38 member 1)
- PSAT1 (phosphoserine aminotransferase 1)
- PHGDH (phosphoglycerate dehydrogenase)

Down-regulated or lower (28):
- ACOT9 (acyl-CoA thioesterase 9)
- BNIP3 (BCL2 interacting protein 3)
- CCNE2 (cyclin E2)
- COL5A2 (collagen type V alpha 2 chain)
- CTPS1 (CTP synthase 1)
- ENO1 (enolase 1)
- ERAP2 (endoplasmic reticulum aminopeptidase 2)
- FASN (fatty acid synthase)
- FZD7 (frizzled class receptor 7)
- GALNT7 (polypeptide N-acetylgalactosaminyltransferase 7)
- GLIPR1 (GLI pathogenesis related 1)
- GNA15 (G protein subunit alpha 15)
- IL1B (interleukin 1 beta)
- IL32 (interleukin 32)
- INSIG1 (insulin induced gene 1)
- LDLR (low density lipoprotein receptor)
- MRPS2 (mitochondrial ribosomal protein S2)
- NDP (norrin cystine knot growth factor NDP)
- PERP (p53 apoptosis effector related to PMP22)
- PGK1 (phosphoglycerate kinase 1)
- PMPCA (peptidase, mitochondrial processing subunit alpha)
- RFC2 (replication factor C subunit 2)
- SCD (stearoyl-CoA desaturase)
- SLC12A2 (solute carrier family 12 member 2)
- SPP1 (secreted phosphoprotein 1)
- SPRR1A (small proline rich protein 1A)
- TIAM1 (TIAM Rac1 associated GEF 1)
- TNFSF10 (TNF superfamily member 10)

Gene set: LJP005 PC3 24H-neratinib-10
